Polycomb Group Architecture Oocytes GSE118263 1
Mus musculus, Enrichr library RNAseq Automatic GEO Signatures Mouse

Study: GSE118263
Set type: genes differentially expressed between conditions of a GEO RNA-seq study

Up-regulated or higher (250):
Paox, Tshz2, Nptx2, Wdr90, Gm7694, Zfp986, Gm12783, Gm44561, Zfand3, Vmn1r252, Hdx, Hacd3, Sirpb1c, Lypla2, Zfp955b, Gm5177, Rasgrp4, Plat, Dip2c, Scg3, Rpl7l1, Slc43a3, Nlrp4e, Rps19-ps6, Gpat2,
Smc1a, Calr4, Hoxa7, Mdga2, Gm21411, Tnfaip8, Gm17208, Rtp3, Zfp850, Chmp3, Ankmy2, Zfp108, Pcdha11, Zfp974, Qrfprl, Ipp, A630010A05Rik, Gm6644, Abhd18, Fam3b, Gm4989, Ubr2, Nlrp9c, Spag16, Tulp3,
Cyp2c55, Pla2g4f, Slc10a6, GM29106, Hc, Gm28363, Scn10a, Vps37a, Ncapg, Abcc10, Ebf2, Eed, Nfya, Tmc2, Nyap2, Msl2, Gstz1, Dera, Ctnna3, Scimp, RP23-348E10.2, Odad1, Calr, Tomm40, Gm26996,
Gm15772, Usp26, Tram1l1, Bank1, Serpinb8, Myo1a, Wdr31, Mthfr, Btf3-ps11, Ddx6, Adarb2, IL1F9, Ccdc61, Exo5, Syt1, Gipc2, Dph6, Tnfrsf8, Esyt1, Acadsb, Jmjd8, Gm3555, Nek10, Cntnap3, GM10040,
Tmem126a, Mif4gd, Gdi1, Ttll13, Ephb4, Coq6, Nt5dc1, Nfkbiz, Bmal1, 6030458C11Rik, Elmo1, Robo1, Ercc2, Lrriq1, Slc41a2, Abcc3, Brd2, Zfat, Suclg2, Gm27013, Zfp788, Foxp2, Crb1, Zfp987, Acat2,
Gm38706, Fstl5, Lrp11, Usp11, Wdr13, Spmap2l, Bicra, Zfp64, Slc39a8, Mmp12, Tex15, Cited2, Nr2e1, Zfp979, Slc75a1, Gm28439, Scamp5, Rgmb, Slc7a1, Slc7a2, Zfp160, Agr3, Kif1b, Rpia, Nemp1, GM9864,
Gm44134, Rrp36, Zfp157, Gabarap, Cdk5rap2, Hsp90ab1, Gm6264, Fcsk, Zfp978, Lrp6, Rpl21, Zfp109, Magea10, CH25-588N10.2, Slc25a5, Ccdc71, Myo15b, Or52n2b, Gm4541, Usp12, Ctf2, Tubal3, Mill1, Cd36, Pfn1,
Pnma8a, Srsf3-ps, Grhl1, Tnrc6b, H3c6, Aldh18a1, Pitx2, Ccl2, Tfpt, Iqcg, Clvs2, Zfp606, Kcnma1, Gm6728, Prex2, Zfp658, Runx1t1, Tomm22, H2-K1, Ppp6r2, Usp39, Myg1, Fsaf1, Nbeal1, Zfp111,
Klhdc1, Rrm2b, Zfp541, Cux2, Zc3h4, Prickle3, Phyhipl, Pxdn, Slc5a12, Smarca2, Nat2, C330018D20Rik, Tsen2, Sp140l1, Atrx, Mus81, Ttc6, Frk, Alyref2, Sycp2, Kdm1b, Opalin, Hmga1, Gm28685, Ndufaf3,
Isoc2a, D3Ertd751e, Exd1, H4c8, Nuf2, Ddx4, Serpinb3a, Afap1, Ddr1, Edem1, Efhc2, Vmn1r242, Zfp560, Kcnip1, Enpp5, Prdm15, Haus1, Tmc4, Stard4, Pcm1, Zfp385b, Gm20605, Fbxo46, Sult1c1

Down-regulated or lower (250):
8030474K03Rik, Adcyap1r1, Adgrl2, Aff3, Agbl2, Ago1, Aloxe3, Alpl, Arhgef1, Arhgef10, Arhgef25, Arid3c, Atp6v0a4, Bahcc1, Barx1, Barx2, BC021891, Bcl2, Bcl9l, Bin1, Bmp7, Bsn, Btbd18, C1ql1, Camk1g,
Camk4, Card10, Caskin1, Cd7, Cdc42ep3, Cdk5r2, Cdkn1c, Cebpb, Cldn9, Cln3, Cntfr, Crabp2, Crmp1, Ctdspl, Cttnbp2, Cul7, Cxcr3, Cxxc5, Cyp2u1, Cyria, Dbn1, Dkk3, Dlg2, Draxin, Dtx3l,
Duox2, Dusp6, Ece1, Efcab6, Enho, Enpep, Epha1, Ephb2, Epop, Eri1, Espn, F11r, Fam110a, Fasn, Fer1l6, Fhl3, Flrt1, Foxc1, Foxi3, Fscn1, Fzd2, Gata2, Gata4, Gch1, Gclc,
Gdf11, Gga2, Gjb2, Gjc1, Gm10654, Gm14137, Gm4779, Gpc1, Gpd1l, Gpr142, Gypc, Hck, Hcn2, Hdac7, Hdgfl3, Helz, Hic1, Hilpda, Hjurp, Hmx1, Cpd, Hoxd8, Hoxd9, Hs3st3b1, Hspb1,
Igf2, Igf2bp1, Iho1, Ikzf4, Il10rb, Il17ra, Impdh1, Insm1, Insr, Irf8, Irx2, Ism1, Isoc2b, Itga5, Kank1, Kcna1, Kcna5, Kcng3, Kcnh2, Kcnq4, Kif26a, Klf12, Kmt2a, Krt25, Krt71,
Krt72, Lats2, Ldaf1, Lgals3, Lgr4, LHFP, Lhx2, Lingo1, Lmntd1, Lmo4, Lonrf2, Lrrc1, Lrrc32, Ly6e, Man2a1, Mfhas1, Mroh3, Msi1, Msi2, Muc20, Myo1b, Nacc2, Neurl1b, Nfix, Nherf1,
Nhs, Nptxr, Nr2c1, Ntn1, Otx1, Ovol2, Pax6, Pcsk6, Pcyox1, Pdcd1, Pdp2, Piezo1, Pip5kl1, Plac1, Plbd1, Plekha7, Plxnd1, Pnmt, Ppl, Mbp, Prkd3, Prrg3, Prrx1, Ptms, Rab6b,
Rai1, Rap2c, Reep1, Rhob, Rnd1, Rnf213, Rxra, Sall3, Sdcbp, Sec14l2, Sfmbt2, Sgms2, Sh2b2, Sh2d3c, Sh3bp4, Shank3, Sik1, Slc12a1, Slc15a5, Slc16a6, Slc1a1, Slc29a1, Slc34a2, Slc41a1, Slc47a2,
Slc4a4, Smco4, Smpd2, Sox2, Spred1, Src, Srpk3, Stambpl1, Stard10, Tbkbp1, Tcf7, Tead2, Tead3, Tfap2a, Tgif2, Thra, Timp2, Tlcd3a, Tlcd4, Tlnrd1, Tmeff1, Tnfrsf19, Tox2, Tpbg, Tpst1,
Tril, Trim27, Trim35, Trim6, Trim62, Trip10, Trps1, Tshz3, Tuba3b, Uck2, Ust, Vangl2, Vldlr, Wnt7a, Wnt7b, Zbtb7c, Zdbf2, Zfp105, Zfp362, Zfp39, Zfp521, Zfp710, Zfp952, Zic5, Zmynd11
